CDH11
Homo sapiens, Harmonizome dataset LINCS L1000 CMAP CRISPR Knockout Consensus Signatures

cadherin 11, type 2, OB-cadherin (osteoblast). This gene encodes a type II classical cadherin from the cadherin superfamily, integral membrane proteins that mediate calcium-dependent cell-cell adhesion. Mature cadherin proteins are composed of a large N-terminal extracellular domain, a single membrane-spanning domain, and a small, highly conserved C-terminal cytoplasmic domain. Type II (atypical) cadherins are defined based on their lack of a HAV cell adhesion recognition sequence specific to type I cadherins. Expression of this particular cadherin in osteoblastic cell lines, and its upregulation during differentiation, suggests a specific function in bone development and maintenance. [provided by RefSeq, Jul 2008] (NCBI Entrez Gene Database, 1009)

Link: https://ncbi.nlm.nih.gov/gene/1009
Set type: gene perturbation
Association: gene-gene associations by differential expression of gene A following perturbation of gene B
Measurement: gene expression by L1000 assay

Increased expression (250):
HS2ST1, PCSK1N, HSPB1, FABP7, TIMM22, DIRAS3, PLK1, HOPX, BIRC5, DLK1, DCXR, TMEM38B, PITX3, TPM4, SPRED2, ASCL1, IRX5, NRGN, AQP3, PCSK1, PRPF4, EMX2, LSM2, ANXA6, SPINK2,
PNMA2, POLR2I, TCEAL1, RGS4, FBXO11, KIF20A, GALNT6, BBOX1, CDCA4, SNRPD2, RNASEH2A, NPTX2, PRMT1, HTRA1, ENO1, MAGT1, BMP4, COPS7A, FST, SLC17A3, BAX, U2AF1, NQO2, SKIC8, SLC47A1,
RCN2, ESR1, RPA3, POLE2, LYZ, LMNB1, PSPH, DCUN1D4, ASH2L, TRMT2B, PRKD3, EIF4EBP1, TFPI, CLDN3, CEBPA, EAF2, RPL36, NPM3, CALML5, RFC2, STAT3, PAFAH1B3, COG7, PLPBP, NPR3,
DTWD1, TMT1A, SPINT2, ICAM2, ATP5MC2, ITGB3BP, RBM3, ENC1, CXCL14, LARS1, DLEU1, NFATC3, AMD1, OIP5, BAALC, SNRPB, DHRS2, FXN, LSM4, COMMD9, ILK, GCAT, FOLR1, LYRM4, RPS5,
OGFOD1, TXNDC9, CGA, GALNT1, CCNA2, AURKB, GET3, SIVA1, UQCRC2, COPE, CCNF, MRPL36, SNRNP25, PITPNC1, ARHGDIB, GINS1, NME4, QPRT, CDCA3, FBP1, PGK1, ZNF91, POLE3, MRPS12, H1-10,
MRPL52, TPI1, NUDT21, LAGE3, FGFR3, RNPS1, ICAM4, BEX3, HAUS4, PPBP, TOX, SPCS3, ZNF329, IER3IP1, TUBD1, EIF3K, TCEAL4, PSMD8, PAH, FAM162A, PHB2, LAPTM4B, ALDOA, CRIP2, NPM1,
SKAP2, MAT2B, COLEC11, RPS14P3, NSG1, UXT, TMEM50B, UBE2G2, SLC3A1, GBA3, PPID, GAP43, ITGAE, BCL11A, NDUFA3, SPC25, SLC5A6, BHMT, DTYMK, GINS2, DLGAP5, GEMIN2, ASF1B, SMARCD2, LGALSL,
TSPAN12, MOCS2, LIMA1, NLE1, MRPL58, PAPSS2, CHRNA9, NUP37, HSDL2, SOSTDC1, FXYD2, COG2, ARG1, GLO1, PPP1CA, ADISSP, ERLIN2, ACOX2, RABEPK, GDI2, RPL14, SNHG20, ECI1, TMEM14A, SET,
UNG, MEN1, COX7A2L, SV2A, SLC37A4, H2AZ1, HOXC10, CRYM, NT5DC2, DMD, GATC, MAP7, EPAS1, ARL6IP1, ISOC2, B3GNT1, RHOB, CARHSP1, GNAQ, NREP, BDH1, IFRD2, RBM34, FCER1A, ICAM3,
VCAM1, LST1, FAM30A, CRADD, CDT1, POLR2L, PCYOX1, DCTPP1, ABHD10, VBP1, SLC17A5, SRGN, AQP4, LAMP5, UBE2M, SCNN1A, IFNAR1, SMAD6, SCN3A, NEIL3, KYAT3, CETN2, DNMT3B, RPRD1A, SCAND1

Decreased expression (250):
MX1, IFI27, IFI44L, COL15A1, GREM1, SFRP1, G0S2, ADO, STC1, HSPA1A, FIS1, COL14A1, IRS2, TGFBI, MXRA5, EPB41L3, CXCL8, IFIT1, FN1, FBLN1, FABP4, MAF, HMOX1, ASPN, LEF1,
ISG15, GOLGA8A, CSRP2, IFI6, HSPA6, ALDH1A3, EGFL6, SCD5, CFD, DAAM2, TRIM22, CHN1, ASNS, SYNE3, DOCK9, HERC6, EGR2, CDKN1A, MFAP5, CHAC1, LGR5, PDZRN3, PTN, SLC7A11, CXCL10,
GABARAPL1, TAP1, SYNM, C3, SEMA3C, LGALS3BP, KIAA0930, MKNK1, CD163, RSAD2, IFI44, AKR1C2, SLC30A1, TFPI2, MIR22HG, PCSK5, SFRP4, NPC1, MFAP4, ANXA1, MAFB, CCL4, AKAP12, NIBAN1, YBX3,
DST, HSPB8, COL16A1, KCNJ2, ROBO1, FILIP1L, IFIT3, XAF1, IRF9, RPS4Y1, GNG11, LUM, GPNMB, IGF2R, TIPARP, TBX3, TRIP12, GZMA, AKR1C1, PMEPA1, STC2, LAMB3, PSEN1, ITIH5, ACKR3,
PLAAT3, GAS7, CCR1, SEMA6A, OAS2, IGF1, MTUS1, AREG, CXCL11, S100A10, PLTP, ALDH1A1, DCN, NBPF10, PILRB, ITPR3, CCL8, OAS3, LYST, TGM2, OGN, LAMB1, SAMD9, CXCL1, SHTN1,
CD209, REG1A, CDK5RAP3, PCDH9, APOLD1, TNC, PMP22, LAMP3, RIN2, C1S, ELOVL5, PLCB4, RNASE1, BICC1, PARP12, ADIPOQ, NEAT1, MARCHF8, CXCL5, CXCR4, PNN, FNDC3B, FGB, CFB, ACADVL,
MITF, DNAJB2, SPAG9, SQSTM1, FBLN2, JMJD1C, BTG1, LAMC2, COLEC12, KDM5D, ATF3, TTN, COL4A5, CHRDL1, ARHGEF40, THSD7A, ACKR1, MGLL, GRK5, SIGLEC1, SUN1, DGKD, APOL1, IL6, SCPEP1,
CYP4B1, IL1RN, DYNLL1, TFF3, C3AR1, OAS1, FABP5, CYP1B1, JAG1, GEM, PLA1A, TRIB1, EMP1, MYO10, TAX1BP1, MFSD1, VWF, SH3BP4, CCR2, STX4, ECM2, CALCOCO2, TNXB, ATP1A2, EIF1AY,
FADS3, AOC3, IGFBP6, RARRES1, HCP5, SETBP1, DPT, SSX1, PCDH17, CREB3L2, FXR1, MYO1B, IFIH1, HLA-DQA1, PICALM, FBXL12, PAN2, NCF2, OPHN1, TNFRSF10B, AQP1, CAV1, EIF6, RSRC2, PARP4,
MET, SLC7A7, TCF12, SPINK1, F13A1, ZSWIM8, PDGFRL, CALCOCO1, BACH2, AKAP17A, SSPN, DUSP10, MYO1D, CNTN1, SHC1, SAT1, C5AR1, ARNT2, LAMA2, TWIST1, NT5E, ATP6V1C1, BTG2, LPXN, MNDA
